Metabolome Pcb 126 Glyphosate GSE109565 5
Homo sapiens, Enrichr library RNAseq Automatic GEO Signatures Human

Study: GSE109565
Set type: genes differentially expressed between conditions of a GEO RNA-seq study

Up-regulated or higher (250):
ABC7-42404400C24.1, ABCA4, ABCB6, ABLIM3, AC004556.1, AC005336.4, AC023283.1, AHSA1, AKR7A3, ALDH1A3, ALDH3A1, ALDH3A2, ALK, AOPEP, AP006285.1, AP006285.2, AREG, ARMC9, ARNT2, ATAD3A, ATG16L1, BCL7B, BMF, BOD1, C7orf25,
CABLES1, CALHM5, CCDC8, CCDC85B, CCL15, CDC42BPA, CDCP1, CDK5RAP2, CEMIP, CHST6, CLK3, CLMP, CLTCL1, COL7A1, CRMP1, CTD-3214H19.4, CYB561A3, CYP19A1, CYP1B1, CYP4F11, CYP4F30P, DDB1, DEPTOR, DGKD, DHRS3,
DNAAF1, DNAJC25, DNPH1, DRAP1, DUS1L, EIF6, ELFN2, EPHA1, EPS8L2, EPYC, ERCC6, EREG, ESPN, EVC, EWSR1, EXT1, F2RL2, FADS6, FAH, FAM153A, FAM3C2P, FAT2, FHDC1, FMN1, FO538757.1,
FOSL1, FSBP, FST, FTSJ1, FZD7, GALR1, GAS6, GJD3, GNAZ, GPAT3, GPR35, GRIK4, GTF2F2, H3C1, HAP1, HAPLN1, HCG4, HJURP, HMCN1, HMGA1, HNRNPA1L2, IFRD1, IKBKG, IL12RB1, IL16,
IMPA2, INO80B, ITGB3, ITPKA, KCNE1, KCTD21, KIAA0930, KLC4, KYAT1, LEF1, LLGL2, LPAR2, LPCAT1, LUM, MAFG, MB21D2, MCCC1, MLLT1, MLXIPL, MMP13, MMP2, MMP24OS, MOK, MROH2A, MRPL4,
MS4A10, MSC, MTND4P20, MTSS2, MYO10, MYO15B, NAGPA, NBPF1, NFE2, NFE2L2, NGF, NHERF2, NLRC5, NME1-NME2, NPIPA7, NSMCE1, NTN4, NXN, OR11A1, PAGR1, PALLD, PAQR8, PATE2, PDLIM2, PES1,
PFKFB4, PGD, PIK3CD, PLEKHG4, PMS2P1, PORCN, POU2AF1, PPIE, PRKCA, PXDN, PXK, RAB7B, RAP1GAP, RASD2, RBIS, REEP2, RHEBP2, RHNO1, RNASEL, RNF25, RP11-106M3.2, RP11-124L9.6, RP11-1281K21.1, RP11-33O4.2, RP11-551L14.4,
RP11-974F13.5, RP5-850E9.3, RPL23AP87, RRAD, RSPH1, RUNX2, SACK1G, SCG5, SEPTIN4, SERPINB2, SERPINE1, SERTAD2, SGK2, SGSM1, SLC28A2, SLC2A1, SLC2A4, SLC37A2, SLC3A2, SLC7A11, SLC7A5, SLX4, SNRNP25, SNTB1, SOCS2,
SP6, SPDYE10, SPP2, SRGN, SRXN1, SSH1, ST20-MTHFS, STC2, STEEP1, STK17B, STK32B, STON2, SUSD1, TAC1, TBC1D3L, TGFB1I1, TIMM17B, TMEM102, TNFRSF12A, TNFRSF1B, TPRA1, TRAF4, TRIM15, TRIM16, TRIM16L,
TRPM8, TSPAN31, TXN, TXNRD1, U2AF2, UCN, UGCG, UGT1A1, UGT1A2P, UGT1A3, UGT1A4, UGT1A5, UGT1A6, ULK3, UQCC1, UXS1, VASN, VDR, VWCE, WNT4, ZCCHC17, ZFYVE28, ZNF395, ZNF485, ZSCAN12P1

Down-regulated or lower (250):
ABCA11P, ABCC8, ABHD6, ABLIM2, AC006486.9, AC013461.1, AC096949.1, ACVR1, ADD2, AFG2A, AKT3, AL049829.1, ALG6, ALMS1P1, ANK3, ANKHD1, ANKRD27, ANKRD33B, ANOS1, ANXA2R, ANXA3, ARHGAP21, ARHGAP5, ATF2, ATF7,
ATP7A, BCL2L11, BMP2K, BMPR2, BRMS1L, BTBD18, C14orf132, C1orf198, C2CD4A, CALN1, CAMK2D, CARD8, CARD9, CAV1, CAV2, CCDC102B, CCDC3, CCDC6, CCDC85A, CCNT1, CCNYL1, CDK2AP1, CDYL, CERS6, CFAP418,
CLIC2, CLIC5, CNOT4, COBLL1, CPED1, CTDSPL, CUX2, CYBRD1, CYRIA, DAB2, DARS2, DCBLD2, DDX60, DENND4C, DNAAF11, DPP3P2, DPP4, DUSP10, DYNAP, EDNRB, ERCC8, ERVMER34-1, F2RL1, FBXO11, FIGN,
FLRT3, FOXD2, FOXN3, GALNT1, GAS1, GPC6, GPRASP3, GTF2IRD1P1, GUCY1A1, H4C15, HACD1, HACD2, HIVEP2, HSD11B1L, ID1, IFI44L, IGFL1, IKZF2, IL18, IL40, ISM1, JADE2, JAK1, KANSL3, KCMF1,
KCNB1, KCNJ16, KLF3, KLF5, KLHL30, KLHL4, LGALS8, LHX8, LPL, MAP1A, MAP1B, MAP3K2, MAPK7, MED21, METTL25B, MGP, MIMS2, MMP16, MMP19, MRS2, NAF1, NAGS, NALCN, NANOG, NARS2,
NAV3, NDST4, NFIA, NIPSNAP2, NLGN1, NPY6RP, NR2C2, NRIP1, NUP160, OAS2, OR7E14P, OSBPL6, P4HA1, PALM2AKAP2, PCDHA3, PCDHGA10, PDGFC, PDZD8, PEG10, PFKFB3, PIAS1, PIK3R1, PLCL1, PLPP3, PLXDC2,
PLXNA2, POC1B-GALNT4, POC5, PODXL, PPDPFL, PPIAP22, PPL, PPM1H, PREX1, PRKAG1, PRKG1, PRSS12, PTPRQ, PTPRR, PWWP3B, RAB28, RAC3, RALGAPB, RANBP3L, RARG, RASSF5, RECQL, RGS2, RHBG, RHOU,
RIMBP3B, RND3, RNF150, RORB, RP11-111K18.1, RP11-393K19.1, RP11-468E2.2, RP11-500M8.7, RP11-613M10.9, RP11-894J14.5, RP5-1022E24.6, RSPH3, RSPO3, SAMHD1, SELENOP, SEMA3A, SEMA3C, SESN3, SHROOM3, SLC1A4, SLC22A3, SLC25A14, SLC25A51, SLC38A2, SLC4A4,
SLC6A8, SLC9A7, SLFN5, SLIT2, SLITRK6, SLX1B, SMAD9, SMIM11, SOS2, SP110, SPDYE9, SPIN3, SREK1IP1, STRADB, STXBP5L, SUSD6, TACC1, TAF5L, TAX1BP3, TCF4, TGFBR3, TIGAR, TMEM97, TMTC1, TPBG,
TRIP4, TRMT10B, UBE2E3, UNC5C, USP25, VEPH1, VEZF1, VPS13C, WASHC2A, WDR4, WDR41, YTHDF1, ZBTB18, ZBTB45P1, ZC3H12C, ZDHHC2, ZFP36L2, ZIC1, ZNF273, ZNF341, ZNF460, ZNF616, ZNF664, ZNF702P, ZYG11B
